# K562 AICAR 10NM 24H

Organism: Homo sapiens
Source: Enrichr library Sciplex Drug Perturbation Signatures 2025
Set type: genes differentially expressed after treatment with a drug or compound
Resource: https://jaspar.elixir.no/

Up-regulated or higher (499):
ACADM, ACADVL, ACLY, ACTG1, ACTR2, ADAM10, AFF1, AFG1L, AMBRA1, ANAPC5, ANK1, ANK3, ANP32A, AP2A2, APBA2, ARHGAP1, ARHGAP35, ARHGAP6, ARHGEF12, ARHGEF2, ARID2, ARID4B, ARL15, ARMC10, ASH1L,
ASPM, ATE1, ATF7IP2, ATP11B, ATP5PB, ATP6V0A1, ATP6V0A2, ATP6V1H, ATP7A, ATRX, BABAM2, BBLN, BFAR, BIRC6, BMP2K, BPTF, BRD3, BRIP1, BRWD1, BSDC1, BTBD9, BTN3A3, CALN1, CAMKMT, CAP1,
CBFB, CC2D1A, CCDC66, CCDC91, CCNF, CCNG1, CCT8, CD2AP, CD46, CDK17, CDK19, CDK5RAP2, CENPC, CENPF, CENPK, CENPX, CEP135, CEP170, CEP192, CEP290, CERT1, CHCHD3, CHD1, CHD7, CHD9,
CLASRP, CLEC16A, CLSPN, CMC4, CNKSR3, CNTNAP2, CNTRL, COG5, COX6A1, CPEB4, CPPED1, CPQ, CRADD, CRTC1, CSDE1, CSNK2A2, CTNNBIP1, CTSB, CTSD, CXXC5, CYTH3, D2HGDH, DAPK1, DCAF7, DCTN4,
DDI2, DDX1, DDX6, DEK, DENND1B, DHDDS, DHRS7B, DHTKD1, DHX9, DMD, DNAJB14, DNAJC10, DNAJC2, DOCK11, DOCK2, DOCK8, DPP8, DPP9, DTD1, DYRK1A, EDEM3, EEF1D, EFTUD2, EHMT1, EIF2S2,
EIF3K, EIF4G3, ELAVL1, ELK4, ELOVL6, ELP2, ELP4, EPS15, ESYT2, EXOC2, EXOC6B, FAM13A, FAM178B, FAM222B, FANCA, FBXL17, FBXL20, FBXO11, FBXO42, FBXW11, FDFT1, FGF13, FGGY, FNBP1, FNDC3A,
FOXP1, FYCO1, GAB2, GABRG3, GALNT10, GALNT2, GAPVD1, GATA2, GATAD2B, GCLC, GCN1, GDNF, GIGYF2, GMPR, GNAI3, GNL1, GOLGA4, GOLM2, GPATCH2L, GPC5, GRB2, GRSF1, GTF2I, HADHA, HBE1,
HBS1L, HDAC4, HDAC9, HDGF, HEATR1, HEATR5B, HECTD4, HELZ, HERC1, HERC4, HIP1, HNRNPC, HOOK3, HSPA4, HSPA9, HSPG2, IBTK, IMMP1L, IMMP2L, INPP5B, INTS4, INTS9, IREB2, JAK2, JMJD1C,
JPT1, KCNQ5, KDM1A, KDM5B, KIF13A, KIF14, KIF18A, KIF18B, KIF2C, KLHDC10, KMT2C, KTN1, LARP1, LBR, LGR4, LIMD1, LNPK, LRCH3, LRRC40, LSM12, LTBP1, LUC7L, LYL1, MAPK1, MAPK8,
MARCHF8, MBD4, MBNL1, MCM4, MCM7, MDC1, MED23, MEIS2, MICU2, MITF, MKI67, MMAB, MPHOSPH8, MRPL13, MRPS18B, MRS2, MSR1, MTDH, MTMR3, MYO18A, MYO1D, MYO3B, N4BP2L2, NAA25, NAMPT,
NAT10, NBAS, NCAPG2, NCOA1, NDUFS8, NEDD4, NEMF, NFATC2, NFATC2IP, NFIA, NLK, NOL9, NR2F2, NSD3, NUCKS1, NUDT3, NUMA1, NUP153, NUP160, NUP35, ODR4, OGT, OSBPL8, P3H1, P4HA1,
PAFAH1B1, PARD3, PARN, PAXIP1, PBRM1, PCCA, PCED1B, PCMTD1, PDE3B, PDE7A, PDIA3, PDS5A, PFKFB4, PHF12, PHF21A, PHGDH, PHTF2, PI4KA, PIGK, PIP4K2B, PIP5K1C, PITPNA, PITPNB, PKP4, PLAGL1,
PLCB1, PLD3, PPA2, PPFIA1, PPM1B, PPME1, PPP2R5C, PPP3CB, PPP6R3, PRAME, PRKCB, PRKCSH, PRKN, PRKRIP1, PRRC2B, PTGES2, PTGES3, PTH2R, PTK2, PTPRJ, PUM2, QARS1, R3HDM2, RAB28, RAB40C,
RABEP1, RAD18, RAD51B, RAD51C, RALGAPB, RARS1, RBBP6, RBM6, RCSD1, REV3L, RHAG, RILPL1, RNASEH1, RNF111, RNF138, RNF157, RNF217, RNFT2, RPF2, RPL15, RPL32, RPL34, RPL38, RPL8, RPN1,
RPS13, RPS15A, RPS18, RPS6KA5, RPS6KC1, RPS8, RTF1, RTTN, RYBP, SCAND3, SCMH1, SCN9A, SEC62, SECISBP2L, SEL1L3, SEPTIN6, SERBP1, SERP1, SET, SF1, SLC12A9, SLC20A1, SLC25A13, SLC25A43, SLC35G2,
SLC39A10, SLC6A4, SMARCB1, SMARCC1, SMARCC2, SMC1A, SMC6, SMG1, SMURF1, SNRNP200, SNRPD2, SNTB2, SNX9, SOCS2, SORBS1, SORT1, SPG7, SPPL2B, SPTBN1, SQLE, SRPK2, SRSF10, SRSF7, SSB, SSRP1,
ST3GAL2, ST3GAL3, STAT3, STRBP, STT3A, STXBP5, SUCLG2, SUFU, SUGP2, SUPT16H, SUPT20H, TAF1D, TAF8, TBC1D5, TBCE, TBL1X, TBL1XR1, TFDP2, THRAP3, TM9SF4, TMCO1, TMEM135, TMEM161B, TMEM245, TMEM63B,
TMOD1, TNPO3, TNRC6A, TOP1, TOX4, TP53BP1, TPST2, TRA2A, TRANK1, TRAPPC9, TRIM24, TRIM25, TRIP11, TRNAU1AP, TRPM7, TRRAP, TTBK2, TTC28, TUBA1B, TUFM, TUSC3, TUT4, TXNDC11, TXNRD2, UBE2E1,
UBE2J1, UBE2L3, UBE2Q2, UBN1, UBR5, UBTF, UEVLD, UNC13D, URB1, URI1, USO1, USP1, USP21, USP33, USP48, USP9X, VDAC1, VHL, VWDE, WARS1, WDPCP, WDR4, WT1, WWOX, XIAP,
XPO4, XRCC4, XRN1, XRRA1, YARS1, YEATS2, YIF1B, ZC3H13, ZC3H18, ZCCHC10, ZER1, ZFAND6, ZFP64, ZFYVE28, ZMYM2, ZNF251, ZNF276, ZNF292, ZNF367, ZNF398, ZNF431, ZNF609, ZNF800, ZRANB2

Down-regulated or lower (500):
UBE4B, FAM133B, LTN1, ITGA5, MYH9, KDELR1, VRK2, ZBTB38, YY1AP1, GEMIN5, INSIG1, ABCC4, MYO9B, DENND1A, RFX7, TOGARAM1, CDR2, GOLIM4, AFG3L2, ST8SIA6, RNF216, KAZN, LONP1, KIF5B, CFAP161,
TNIK, SF3A3, DIAPH1, GNAS, ATP13A3, CDC27, NPLOC4, SLC6A8, TNPO2, FERMT3, SYNRG, PPP2CB, BCR, XPR1, RESF1, NCOA3, ICA1, PSME4, RO60, DIP2B, ZBTB35, OPA3, UBR4, EXOC6, TCERG1,
CTNNA1, HBG1, MRTO4, EIF1, CUL2, CYRIB, KIAA1586, PPP3CA, TMED3, SELENOI, MTF2, FNIP2, SSBP3, PIP4K2A, AARS1, UCHL5, NCOA4, NOP2, ANXA7, HIRA, KRT8, ANKRD36, IKZF1, UBXN7, KIAA0319L,
SREBF2, ADIPOR2, SLC5A3, PLP2, CBFA2T2, UAP1, PARK7, CCM2, ZCCHC7, FOXO3, RAD51, TM7SF3, SMG5, PHACTR4, SLC25A1, SETX, EEF2, AGAP1, DROSHA, LDLR, ERI1, BCOR, SYNJ2, TASOR2, GULP1,
RANGAP1, SRPK1, CDKL1, ZDHHC14, PLSCR1, ZC3HC1, UQCRC2, PTPRC, SPIRE1, PFKFB3, MAPK1IP1L, PRKAR1B, USP24, CTCF, TANC2, ANO6, EMSY, MICAL2, EIF4G1, ZYG11A, ANKRD17, ADGRV1, FN1, NPTN, EPB41,
KYNU, STON2, IGF2BP2, AOPEP, UBE3D, EXO1, ANKLE2, SSH2, NOL4L, NUFIP2, PRKDC, USP45, TRPC4AP, EGFL7, KMT2A, CCDC47, RBM15, GSTO1, GPAT4, COX8A, SOS1, GAN, RPAP3, SLC3A2, PPP2R5E,
CLOCK, DLG1, CTNNAL1, CMTM4, WDFY1, DHX32, RCOR3, RPS23, MOB3A, MTCL2, GLMN, ZFAND3, MACC1, AGAP3, CTDSPL2, RBL1, DHCR7, TLK2, AP3D1, RPL30, DNMT3B, ECI1, CNOT10, FHIT, ACBD6,
SLC16A1, BAZ2A, SEC24A, SUPT3H, HSP90B1, P2RX1, PPP1R12A, HDLBP, SCLT1, ABHD18, RPS7, CFH, RORA, TAOK1, DNMT1, SLC25A37, ELOVL7, CCAR1, CEMIP2, PLOD1, TNFAIP8, ASCC3, TRIP12, DCHS2, AK4,
SEPTIN11, CCNY, RNF10, CELF2, RPL19, LRPPRC, PPP6R2, R3HDM1, SLC20A2, SPAG9, TET3, ESYT1, RTN3, PRPF40A, FAF1, HM13, CR1L, ZBTB11, FTL, NAE1, VCL, FTO, TGFB1, ACACA, GPHN,
TAF15, TRPV2, HSPA5, OSBPL3, DDX46, PLEC, ZNF207, TMEM116, CERS6, RHOBTB3, TBC1D14, SAMD4A, CTBP2, AK1, DYNC1H1, SRSF4, SLC38A1, TFRC, TOMM70, KHDRBS1, TMEM209, TNRC6B, DTNBP1, RBM26, RSBN1L,
FLNB, PSMA1, TEAD1, DSTYK, PSMD2, CARM1, ARFGEF1, ADAMTS3, RICTOR, SCAPER, LIN9, MBD5, WDR70, USP14, FAU, SLC25A21, TMEM165, JAK1, SEC22A, HYCC2, PRNP, ZNF846, CCND3, H2AC6, SPC25,
IPO7, SCG3, AIG1, EIF3M, FAM168A, ABL2, TNKS, KNTC1, MAP3K5, XKR3, PRPF6, VARS1, RLF, TRIR, EIF4E, FBXO28, ZZEF1, ACAP2, ANAPC1, MARCHF6, SIL1, KIDINS220, RFX3, SOAT1, RNF4,
MGRN1, NVL, MAST2, PROC, GPC6, FOXRED2, ORC3, SCD, SND1, FANCC, TOM1L1, SAMD8, EZR, PPIG, LUZP1, TLK1, CUL1, RBM28, RANBP10, ZMYND8, ENPP3, MCAM, CDK6, TPM4, MACF1,
PRKCA, NDUFV1, SNRPA, PPIP5K2, CPED1, CEP85L, EPRS1, UBE2J2, SIPA1L1, CHEK2, BICRAL, MAN1A2, ZHX3, NTAQ1, SLC25A25, NCKAP1, RALGDS, RPLP0, SMYD3, FUCA2, FKBP5, RAB3GAP1, SLC7A5, TMEM184B, EIF2B3,
NOL11, WRN, ZKSCAN1, NSRP1, CLASP2, CTPS1, ANKRD11, PPM1F, MCUR1, NLN, SPPL3, TTC3, ARID1B, ZNF106, MOB3B, HSP90AB1, PTPN7, BRAF, SLCO2B1, MGAT5, PELI1, AGO3, RHOT1, FAM117A, CREBBP,
MAPK14, NAP1L1, ZEB1, VPS72, SS18, RAD9A, MMS19, ESRRB, ABHD12, MTOR, MPHOSPH9, MBNL2, RPL23A, TAF3, TPR, NFE2L2, PRC1, COASY, RBMX, SUSD1, PCDH9, RASSF1, BICD1, NR3C1, SLC30A9,
RERE, NGLY1, ARID3B, MCM10, AGPS, COA1, EXT1, PNISR, ITGB1, UBAP2, LRP12, USP53, REV1, APTX, KLHL22, COMMD10, AP1G1, GPAT3, HMGA1, WNK1, ECHDC1, CDC45, POLR3A, ERCC6L2, RPS3,
CNOT1, DSG2, YWHAZ, ETV6, DNAJB6, MTFR1, SLC38A9, UBAP2L, NPEPPS, ENSA, NPAT, INTS6, TENM1, PPM1E, SLC7A11, POU2F1, SPPL2A, ATG7, FBXW7, INTS6L, BRD4, NUP210, ZNF445, MSH2, NAA15,
PGPEP1, POT1, DNAJC1, GART, MYO19, FUS, RAB27A, MZT2A, PRRC2C, ZMYM4, PAFAH1B2, MFSD11, ADNP, BRCA1, EZH2, TGOLN2, TCF12, BZW2, AGPAT5, AGPAT3, PPM1H, RNPEP, NIBAN1, NUP155, AFG2A,
INO80, STEAP1B, CDH12, ATP1B3, SEMA4B, WDFY3, TRIM27, CALU, ZDHHC17, SH3GL1, KATNBL1, BCL2L1, LCORL, CHD4, B4GALT5, PRELID2, RPL37, ORC5, GCC2, RAP1A, ALDH1L2, COX5A, GPBP1, GCLM, MAML2
